Organism: Homo sapiens
Source: Enrichr library LINCS L1000 Chem Pert
Set type: genes differentially expressed after treatment with a drug or compound
Resource: https://clue.io/

Up-regulated or higher (92):
- TFDP1 (transcription factor Dp-1)
- YME1L1 (YME1 like 1 ATPase)
- ZDHHC11 (zDHHC palmitoyltransferase 11)
- LAGE3 (L antigen family member 3)
- RNMT (RNA guanine-7 methyltransferase)
- BRD4 (bromodomain containing 4)
- ZC2HC1C (zinc finger C2HC-type containing 1C)
- PHGDH (phosphoglycerate dehydrogenase)
- ARHGEF40 (Rho guanine nucleotide exchange factor 40)
- ASPN (asporin)
- CLDN9 (claudin 9)
- BTN3A1 (butyrophilin subfamily 3 member A1)
- CHIC2 (cysteine rich hydrophobic domain 2)
- ARHGAP25 (Rho GTPase activating protein 25)
- APPBP2 (amyloid beta precursor protein binding protein 2)
- ITGB5 (integrin subunit beta 5)
- GOSR1 (golgi SNAP receptor complex member 1)
- ABCC8 (ATP binding cassette subfamily C member 8)
- CEP104 (centrosomal protein 104)
- HOMER2 (homer scaffold protein 2)
- RPN1 (ribophorin I)
- BMP15 (bone morphogenetic protein 15)
- ARHGDIB (Rho GDP dissociation inhibitor beta)
- CNIH1 (cornichon family member 1)
- ARID3B (AT-rich interaction domain 3B)
- EIF5A (eukaryotic translation initiation factor 5A)
- ANKRD2 (ankyrin repeat domain 2)
- OXCT1 (3-oxoacid CoA-transferase 1)
- EGFR (epidermal growth factor receptor)
- ACTL8 (actin like 8)
- GPR25 (G protein-coupled receptor 25)
- ASAP2 (ArfGAP with SH3 domain, ankyrin repeat and PH domain 2)
- ANKRD27 (ankyrin repeat domain 27)
- ATP5MJ (ATP synthase membrane subunit j)
- COQ8A (coenzyme Q8A)
- CGGBP1 (CGG triplet repeat binding protein 1)
- XK (X-linked Kx blood group antigen, Kell and VPS13A binding protein)
- KIFBP (kinesin family binding protein)
- DENR (density regulated re-initiation and release factor)
- CELF2 (CUGBP Elav-like family member 2)
- FGFR2 (fibroblast growth factor receptor 2)
- COL5A1 (collagen type V alpha 1 chain)
- ATG12 (autophagy related 12)
- ERG28 (ergosterol biosynthesis 28 homolog)
- HROB (homologous recombination factor with OB-fold)
- LINC00574 (long independently transcribed non-coding RNA 574)
- APOE (apolipoprotein E)
- COMT (catechol-O-methyltransferase)
- WASF3 (WASP family member 3)
- STAT5B (signal transducer and activator of transcription 5B)
- AXIN1 (axin 1)
- SMARCA4 (SWI/SNF related BAF chromatin remodeling complex subunit ATPase 4)
- DBP (D-box binding PAR bZIP transcription factor)
- CD47 (CD47 molecule)
- ZYX (zyxin)
- BABAM2 (BRISC and BRCA1 A complex member 2)
- APOB (apolipoprotein B)
- APAF1 (apoptotic peptidase activating factor 1)
- PIGF (phosphatidylinositol glycan anchor biosynthesis class F)
- CD84 (CD84 molecule)
- PSME2 (proteasome activator subunit 2)
- ELF5 (E74 like ETS transcription factor 5)
- ANKRD36BP2 (ankyrin repeat domain 36B pseudogene 2)
- FGF18 (fibroblast growth factor 18)
- ASB1 (ankyrin repeat and SOCS box containing 1)
- GPATCH3 (G-patch domain containing 3)
- DRAM1 (DNA damage regulated autophagy modulator 1)
- MAP4K5 (mitogen-activated protein kinase kinase kinase kinase 5)
- GRK3 (G protein-coupled receptor kinase 3)
- CD80 (CD80 molecule)
- CCNF (cyclin F)
- DEGS1 (delta 4-desaturase, sphingolipid 1)
- ANXA11 (annexin A11)
- BOP1 (BOP1 ribosomal biogenesis factor)
- BTBD7 (BTB domain containing 7)
- PDIA5 (protein disulfide isomerase family A member 5)
- GPRASP3 (G protein-coupled receptor associated sorting protein family member 3)
- ARHGAP28 (Rho GTPase activating protein 28)
- CHRNA4 (cholinergic receptor nicotinic alpha 4 subunit)
- COX7C (cytochrome c oxidase subunit 7C)
- LHX1 (LIM homeobox 1)
- CDC16 (cell division cycle 16)
- CALM1 (calmodulin 1)
- COL4A6 (collagen type IV alpha 6 chain)
- UTP25 (UTP25 small subunit processome component)
- CDKL5 (cyclin dependent kinase like 5)
- IFT81 (intraflagellar transport 81)
- PKIG (cAMP-dependent protein kinase inhibitor gamma)
- PNOC (prepronociceptin)
- CAPRIN1 (cell cycle associated protein 1)
- FBXL6 (F-box and leucine rich repeat protein 6)
- LYRM1 (LYR motif containing 1)

Down-regulated or lower (45):
APOE, ARL4C, ATP2B2, ATP5PF, BDH2, BMAL1, C6orf62, CDK7, CEP290, CIB2, CPNE3, DCAF11, DNAJC9, DNASE2, DTNA, EID1, ENDOU, FLT1, FMO2, FRZB, HAB1, HTR2C, IGFBP1, IKBKE, IPO7,
IRF5, MAPK13, MISP, MRPL19, NEU2, NOL7, NR0B1, NR0B2, PPIA, PRX, PTPN21, RFX5, RNASEH2A, RRN3, RRS1, SEC23A, SERPINB3, STAMBP, TAF1D, TIMM9

Set: CPC002 VCAP 24H-d-64131-10.0
